# ATG3

Organism: Homo sapiens
Source: CM4AI KOLF21J CRISPRi Gene Perturbation Atlas, Harmonizome

Up-regulated genes (265):
ABHD15 ACMSD ADAMTSL2 ADAP2 ADRB2 AFG2A AGPAT1 AKAP5 AKAP9 AKNAD1 AKR1C2 AKR7L ALDH1A1 AMER2 APCDD1 ARHGAP15 ARHGAP25 ASB7 ASPA ASTL ATG4B ATP5MGL ATP6V0D1 ATP8B4 ATRIP
ATXN2L AZU1 B4GALNT1 B9D1 BBOF1 BLNK BRINP2 BTBD19 C1orf146 C1orf87 CA1 CA3 CACNA1S CACNA2D3 CAMLG CAPN11 CAPS CASS4 CCDC110 CCDC184 CCDC63 CCDC83 CCNP CDK9 CFAP157
CGGBP1 CIITA CIMIP2C CIMIP4 CLDN9 CLEC20A COL28A1 COPG1 CPHXL CPTP CPZ CSAG1 CTU1 CYP46A1 CYP4F12 DGKB DNAI3 DRP2 DSC1 DUSP15 DVL1 EDC4 EDN3 EMILIN3 ERAP2
ERICH6B ERMN ESR1 EVPL FAM110D FAM163B FAM167B FAM76B FBXL4 FDPS FER1L6 FGF1 FGF20 FLNA FNDC7 FOLR2 FREM1 GALNT15 GALNTL5 GAPDHS GATA1 GBA3 GDAP2 GLB1L GLRB
GNPDA1 GPD1 GRHL3 GRIN1 GSTM2 H2BC6 H2BC8 HCN4 HID1 HJV HNRNPL HSD17B13 HSPB6 HSPBAP1 ICAM1 ICAM2 IFITM10 IFNLR1 IL12A IL1R2 IMMP2L IQUB IRGM ISM2 KCNA5
KIF19 KLHL6 KRT15 KY L1TD1 LBX2 LGALS9 LGSN LOC107986837 LPAR1 LRRTM2 LRTM3 LSMEM1 MAGEA2 MAP3K11 MC5R MCHR1 MISO1 MPZL2 MUC19 MUCL3 MUSK MYH7B MYO18B MYOM3
MYZAP NCCRP1 NDUFAF1 NFATC3 NKPD1 NLRP7 NMBR NME8 NOL10 NPB NPIPB7 NR1I3 NR2F1 NRIP3 NRSN2 NUTM1 NXPH3 NXPH4 OR2A12 OR2A14 OR2A5 OR5H2 OR7C1 ORC2 OSBPL7
OXGR1 PATL2 PCDHA13 PCDHGA11 PDZD7 PGLYRP1 PHYHIPL PKD2L1 PKP1 PLB1 PLCH2 POTEF PRB2 PROK2 PRR29 PRSS3 PTK6 PWWP2A RAB36 RANBP3L RASA4B RGL4 RGS14 RGS8 RHOXF1
RPP21 RRP12 SAMD15 SAPCD1 SAXO4 SCARF1 SCIMP SCNN1D SDS SEMA3A SERPINB4 SERPINI2 SHC4 SIAH3 SIPA1 SLC51B SLC9A2 SMOX SNN SPDYE8 SPESP1 STAR STK38 SVOP TAF7
TAGAP TBC1D3L TBPL2 TBX15 TCP11 TDRD1 TF TFPI TGM4 THAP9 TK2 TMC2 TMEM171 TMEM190 TMEM204 TMEM235 TMEM254 TMEM267 TMEM40 TMEM82 TMPRSS11E TPSB2 TRIM3 TRPA1 TSPAN19
UFSP1 UNC13C VPS13C VWF WBP2NL WDR5B WFDC1 ZC3H11A ZC3H11C ZC3H11D ZC3H18 ZEB1 ZNF587B ZNF614 ZNF8
